Gene set: MGAM
Species: Homo sapiens
Database: Harmonizome dataset LINCS L1000 CMAP CRISPR Knockout Consensus Signatures
Description: maltase-glucoamylase. This gene encodes maltase-glucoamylase, which is a brush border membrane enzyme that plays a role in the final steps of digestion of starch. The protein has two catalytic sites identical to those of sucrase-isomaltase, but the proteins are only 59% homologous. Both are members of glycosyl hydrolase family 31, which has a variety of substrate specificities. [provided by RefSeq, Jul 2008] (NCBI Entrez Gene Database, 8972)
Link: https://ncbi.nlm.nih.gov/gene/8972
Set type: gene perturbation
Association: gene-gene associations by differential expression of gene A following perturbation of gene B
Measurement: gene expression by L1000 assay

Increased expression (250):
LTF, SFRP1, SPRED2, GABRP, KRT14, TRIB2, KRT15, LEF1, KRT5, TXLNA, IPO13, MMP7, QPCT, CXCL12, SLC5A6, APOD, HERPUD1, ALCAM, SYT1, COG7, FABP7, GRIA2, DIPK1A, LYN, XIC,
NRN1, PTCH1, BCL2A1, ZNF91, SERPINA1, SLC26A2, MFGE8, PADI2, FXYD3, A2M, ELF5, UCHL1, PEG3, CTSH, CHI3L2, ITGB4, AZGP1, PDHX, PNMA8A, TSPYL5, ALDH1A2, SPRY2, MME, CSTA, KRT23,
PLCB1, IKBKE, ISLR, ETHE1, NR2F2, PHLDA1, PITX3, RUBCNL, RAD23B, MAGED1, TNFAIP8, RRAGD, ROPN1B, LHFPL6, MT1X, S100A8, KCNN4, ECHDC2, MSMB, PRAME, NISCH, IRF2, S100A7, MOXD1, SERPINF1,
NDRG2, CITED1, TPD52L1, PLTP, GSDME, TCF4, PKM, PLIN2, NKX3-1, MED22, S100A9, RCAN1, KANK1, TFF1, CLDN8, TMEM158, NOP53, HDDC2, AK4, CST7, COCH, KRT6A, PROM1, VWA8, ADD3,
MGP, CTSD, GJA1, FHIT, FGF1, RGS4, SLC2A3, CA8, MYLIP, LOXL1, DNAJA3, CAPN3, NTRK2, ZNF430, SLC16A1, PTK2B, TCN1, CA12, RNF167, DRC9, TIMM9, IRF4, SEMA3C, BMP4, DLK1,
HPGD, TBC1D4, ZMAT3, GRAMD2B, MYB, RARRES1, DUSP5, ARHGEF3, H2AC25, CST3, SAT1, HMG20B, SRPX, CDC20, ATP6V1D, TNFSF10, PRKCQ, RNPS1, TENT5C, IL2RG, HMGCS2, CDH3, CD3E, HSPA2, NPY1R,
FABP5, OXTR, CTSB, MUC5B, IGFBP4, ZNF274, CD84, CD38, FGR, TP63, DENND4C, H2BC12, SNCA, FCGBP, PCDH9, MSL2, NRCAM, ICA1, TUBB2A, PRMT1, BHLHE41, BCL6, GTPBP8, ARHGAP26, SLC12A2,
FAM171A1, TRAF5, FIS1, TARBP1, MYBPC1, GYG1, NT5E, DEPTOR, RNASE6, PDE4DIP, KCNMB1, SPRR1B, ELAPOR1, PLAUR, PLAGL1, SPRR3, LETMD1, PLPP3, TIMM17B, ANK2, NDUFA3, CEACAM1, ALDH1A1, PTGER4, SCGB2A2,
GREB1, FOSL2, MMP9, MAP2K2, QRSL1, SLC46A3, COX7A1, UAP1, AKAP1, NMD3, RELB, TLE4, PTPRO, RIN2, BBLN, ENO2, SCD5, TGM2, ACTN1, PSPC1, RPL36, PDLIM4, POU2AF1, EPHB3, GYPC,
MREG, EIF2D, SHOX2, GALNT14, GPM6B, FAIM2, PACSIN3, ZNF264, ZNF189, WEE1, TGFA, KLHL24, SMARCD2, EML2, TRAPPC6A, EDEM3, MIA, EYA2, PRSS12, SOCS1, LRP1, BEX4, SMG7, OLFM4, LGMN

Decreased expression (250):
CHAC1, NUDT9, SST, RPS4Y1, F2RL1, ISG15, CNPY3, HSPB8, LPCAT1, ANOS1, CPE, TMSB15A, EIF1AY, BMP2, TIMM22, FZD5, AKR1C2, KLF6, LGR4, TCIM, ASS1, GSTM3, NFATC3, XPO7, KDM5D,
CD55, PLK1, PLAAT3, S100A10, CPS1, ID1, CSGALNACT1, FLRT3, GNG11, PCK1, LRRFIP1, SLC1A1, CYTH1, NECTIN3, FOXF1, FAM13A, ACKR3, C4BPB, PCGF3, EVI2A, SPON1, CACNA2D2, PSAT1, ETS2, MMP10,
CD99, SLC7A11, MIR22HG, CLEC2B, CNIH4, IFITM1, CLU, DLX2, ANXA3, FST, CCN2, SLCO3A1, IFITM2, MFAP2, ERBB3, CXADR, IFI44L, HERC5, CCL2, CDA, AMH, TGFB3, DAPK1, IGF2BP3, IMPA2,
L1CAM, SLC75A1, VNN1, SLC16A5, LAPTM4B, IFITM3, AKR1C1, PTTG1IP, H2AZ2, LIMCH1, GLO1, AURKB, TMEM100, DDX3Y, CD36, MSLN, PKIA, IL1R1, SIK1, TMPRSS4, TARDBP, CPB1, SCARB2, HAL, SC5D,
ADGRA3, UBE2E3, TIMP2, ENPP1, SEPTIN2, LEPROTL1, BLTP2, IFI44, SEPTIN10, NR4A2, IFIT1, EZR, NPTX2, CYP2A6, PPP1R14B, SORL1, PTPRC, PLCXD1, LYPD1, LYZ, RAPGEF2, LGALS13, GREM1, STC1, STK10,
TSPAN12, GNMT, GATA6, FGFR2, CPT1A, PHF10, CREBZF, SNAP23, PPP4R1, SOWAHC, WDR26, MYO1B, PRDX2, PTPN13, FUT1, REEP1, PNN, TFRC, SLC38A1, BST2, TMEM14B, LDHA, C4BPA, EDIL3, HNRNPA2B1,
RARRES2, RHOF, SDC2, SLC38A2, PRDX4, TACC3, TENT4A, BMP6, SYBU, HMGN3, IGFBP1, PAFAH1B1, APCS, PLA2G2A, PXDN, ZBED1, SKIC2, GPRC5C, CNBP, TNNT1, IFI6, AIMP1, ERG, CDCA4, RCN2,
RAC1, CXCL2, ZFPM2, CALCRL, INHBA, POGLUT2, PSMA1, LAMP5, OLFM1, PID1, CTH, PCBP1, LGALS4, IL11, MMP3, PTGES3, GPR37, BAD, DEGS1, SH3BP4, TRMT112, DIO1, GSTA1, NKX2-1, CFD,
FBXO2, MYL6, CRIP2, SAMSN1, SELENBP1, PIMREG, PPP3CA, GRK5, RALB, HNRNPH3, DSG1, CCNE2, TMEM14A, LSM5, RDX, GULP1, SNX13, REG1A, RNF5, CLCN4, INHBE, TMBIM1, LPIN2, SLC34A2, ALOX5,
NPR1, CUL3, TSPAN13, DIAPH1, SRSF6, CYP4B1, SLC35G2, ADAR, CYP3A7, INSIG2, GPC1, CD40, WDFY3, PDE2A, SNX7, CCNE1, SRP9, CLC, ID3, PHTF2, ACAT1, UCP2, CALD1, MRPL20, KLF13
